# leflunomide-5884

Organism: Homo sapiens
Source: Harmonizome dataset CMAP Signatures of Differentially Expressed Genes for Small Molecules
Set type: small molecule perturbation
Association: gene-small molecule associations by differential expression of gene following small molecule perturbation
Measurement: gene expression by microarray

Increased expression (100):
AKR1C2, ALDH1B1, ARMCX4, ASAP3, ATPAF2, C2orf68, CACTIN, CD47, CELSR2, CLUHP3, CNPY4, CNR2, CYP24A1, DHODH, DIO2, DNAL4, DPF3, EDN1, EFCAB11, ELMO2, EPHA4, FLT4, FYB1, GASK1B, GHRHR,
GLRA1, GNL3LP1, GPX2, GRIP2, HDAC5, HSD17B14, IGHG1, IL1RAPL2, JADE2, KCTD17, KIF26B, LAMB4, LCP2, LLPH, LOC390998, MAP7, MBD3, MCC, MLLT10, MST1, NF1, NMBR, NPIPB15, NTRK2, NUCB1,
ORAI2, PAX2, PDE4DIP, PEX5L, PKNOX2, PLEKHF1, PLXDC1, PMP2, POLL, POLR2J4, POU3F2, PRDM2, PSD3, PTGFR, RAD23B, RAG2, RECQL5, RGS10, RUNX1-IT1, RUSC2, SCARA3, SENP5, SERPINB3, SIX3, SKIL,
SLC1A7, SLC35F6, SLCO1C1, SPTAN1, SPTBN5, SRD5A2, STOML1, SULT1A2, SYK, TACR1, TBC1D5, TCL6, TEKT2, TGFA, TJP3, TLE4, TLN2, TNFRSF25, TSPAN8, UPK1B, VAV3, WDR19, WNT8B, ZNF710, ZNF79

Decreased expression (94):
RNF126P1, ZFHX3, ZNF426, INF2, PIM2, TTLL7, DEAF1, LOC730101, POLR1HASP, RGCC, IL4R, TSKU, BCL2L2, PLEKHO2, TRMU, PRMT7, MVP, TRIM21, ZNF10, PLSCR4, KMT5A, FGD6, C8ORF60, SLC5A6, GLI3,
SLC29A3, TIPARP, RAB11FIP1, MAP3K2, ZNF276, SNHG3, MAST3, P3H2, ZBED1, JCAD, NOL12, CDKL3, SCN1B, GLDC, LOC100286895, MFSD11, CATSPERZ, CDK3, TEX2, CEMIP2, LHX6, F8, RASSF1, IRAK4, EN1,
SLC25A40, IFNA14, ZFAND3, ALG12, PID1, OAS3, LGMN, MGAT1, SIX1, USP20, ANKZF1, ERF, HOXB9, RUFY2, ZNF442, MCRS1, CFAP69, ZFP36, PAK6, INCENP, APOLD1, TCTN1, COQ6, MATCAP2, RPS17P5,
TGFB3, CYP20A1, CFAP44, PDE8B, MAZ, RRP9, CTSK, EVPL, ZBTB10, IRF1, MITF, ABCA11P, POLM, CMKLR2, NR2C2, C1orf56, MKS1, APOL6, FKBP1B
